LJP006 HA1E 24H-celastrol-1.11
Homo sapiens, Enrichr library LINCS L1000 Chem Pert

Set type: genes differentially expressed after treatment with a drug or compound
Resource: https://clue.io/

Up-regulated or higher (207):
A2M, ADGRG6, ADM, AHCTF1, ANKRD12, ARID4B, ARID5B, ARIH1, ASPN, ATF3, BAG3, BAMBI, BCHE, BCL6, BCLAF1, BMP4, BRD2, BTG1, BTG2, CACYBP, CBLB, CCNG2, CCT2, CD163, CD200,
CD55, CD93, CDC25A, CDK17, CDK5R1, CDKN2AIP, CEBPB, CEP76, CFAP20, CHORDC1, CITED2, COL15A1, CREM, CST7, CXCL2, CXCL8, CXCR4, DDIT3, DDIT4, DDX3Y, DENND1B, DNAJA1, DNAJB1, DNAJB4, DUSP1,
DUSP2, DUSP4, DUSP5, DUSP6, EGR1, FCER1G, FOS, FOSB, FOXO4, FRS2, FRY, GABPB1, GADD45A, GADD45B, GATA2, GATA3, GCLC, GEM, GLUL, GNA13, GNAS, GTF2B, H2AC8, H2BC12L, H2BC5,
H2BC7, H2BC8, H2BC9, HCAR3, HECA, HERPUD1, HES1, HEXIM1, HEY1, HMOX1, HSPA1A, HSPA6, HSPD1, HSPE1, HSPH1, ID1, ID2, ID3, IER2, IER5, ITM2A, JADE2, JMJD6, JUNB, KCNJ2,
KDM5B, KLF11, KLF4, KLF5, KLHL24, KLK10, KRT19, LDB2, LMO4, LRIF1, LYZ, MAFB, MAFF, MCL1, MCTP2, MED17, MMP11, MMP9, MOB4, MSX2, MT1M, MYLIP, NET1, NID1, NIPBL,
NR4A1, NR4A2, NR4A3, NUP50, OSR2, PCDH17, PDE4D, PELI1, PELO, PERP, PHLDA1, PHLDA2, PIK3R3, PLA2G2A, PLAC8, PLK2, PLVAP, PMAIP1, POLG2, PPARG, PPP1R10, PPP1R15A, PRKCH, PTBP2, PTGER4,
PTGS2, RAD23B, RANBP2, RB1CC1, RGCC, RGS1, RGS16, RGS2, RNMT, RPS6KA5, RSF1, RSRC2, RUNX3, RYBP, S100A8, S100P, SAT1, SEMA4C, SENP6, SERPINF1, SERPING1, SGK1, SIK1, SIRT1, SLA,
SLC12A2, SLC2A3, SLC30A1, SLC38A2, SMCHD1, SNAI2, SNRK, SOCS3, SOS1, SPARCL1, SPON2, SPRY1, SPRY2, SRSF7, TCF7L2, TGIF1, THBD, TMEM70, TOB2, TRIB1, TSC22D1, TSPYL2, TWIST1, TYROBP, ZBTB10,
ZFAND5, ZFP36, ZFTA, ZNF10, ZNF217, ZNF274, ZNF331

Down-regulated or lower (62):
- LXN (latexin)
- GREB1 (growth regulating estrogen receptor binding 1)
- ATP6V1D (ATPase H+ transporting V1 subunit D)
- GBE1 (1,4-alpha-glucan branching enzyme 1)
- PLOD2 (procollagen-lysine,2-oxoglutarate 5-dioxygenase 2)
- DKK3 (dickkopf Wnt signaling pathway inhibitor 3)
- PLA2G15 (phospholipase A2 group XV)
- ABAT (4-aminobutyrate aminotransferase)
- LOXL1 (lysyl oxidase like 1)
- LAPTM4B (lysosomal protein transmembrane 4 beta)
- MSMO1 (methylsterol monooxygenase 1)
- CAST (calpastatin)
- ALCAM (activated leukocyte cell adhesion molecule)
- CA12 (carbonic anhydrase 12)
- THBS1 (thrombospondin 1)
- TIMM9 (translocase of inner mitochondrial membrane 9)
- IDH2 (isocitrate dehydrogenase (NADP(+)) 2)
- NAV2 (neuron navigator 2)
- NEFH (neurofilament heavy chain)
- BNIP3L (BCL2 interacting protein 3 like)
- LOX (lysyl oxidase)
- MATN2 (matrilin 2)
- DPYSL2 (dihydropyrimidinase like 2)
- PEBP1 (phosphatidylethanolamine binding protein 1)
- KDELR3 (KDEL endoplasmic reticulum protein retention receptor 3)
- IFI44L (interferon induced protein 44 like)
- CKAP4 (cytoskeleton associated protein 4)
- XIST (X inactive specific transcript)
- CDH2 (cadherin 2)
- GSTP1 (glutathione S-transferase pi 1)
- ABHD2 (abhydrolase domain containing 2, acylglycerol lipase)
- LSS (lanosterol synthase)
- GSDME (gasdermin E)
- DHCR7 (7-dehydrocholesterol reductase)
- SKIC2 (SKI2 subunit of superkiller complex)
- RBP1 (retinol binding protein 1)
- SERPINE2 (serpin family E member 2)
- MAGED1 (MAGE family member D1)
- CD59 (CD59 molecule (CD59 blood group))
- EMP3 (epithelial membrane protein 3 (MAM blood group))
- SULT1C2 (sulfotransferase family 1C member 2)
- TNFAIP2 (TNF alpha induced protein 2)
- HDLBP (high density lipoprotein binding protein)
- LRIG1 (leucine rich repeats and immunoglobulin like domains 1)
- NPC2 (NPC intracellular cholesterol transporter 2)
- ACOX2 (acyl-CoA oxidase 2)
- UCHL1 (ubiquitin C-terminal hydrolase L1)
- FLNB (filamin B)
- TMED10 (transmembrane p24 trafficking protein 10)
- PFKL (phosphofructokinase, liver type)
- CLIP2 (CAP-Gly domain containing linker protein 2)
- PNMA2 (PNMA family member 2)
- CYP1B1 (cytochrome P450 family 1 subfamily B member 1)
- TNIP1 (TNFAIP3 interacting protein 1)
- SLC7A1 (solute carrier family 7 member 1)
- DHCR24 (24-dehydrocholesterol reductase)
- SRPRB (SRP receptor subunit beta)
- ATP6V0E2 (ATPase H+ transporting V0 subunit e2)
- GLIPR1 (GLI pathogenesis related 1)
- PDXK (pyridoxal kinase)
- NNT (nicotinamide nucleotide transhydrogenase)
- GREM1 (gremlin 1, DAN family BMP antagonist)
